Gene list: Diethylstilbestrol-280 mg/kg in Corn Oil-Rat-Kidney-5d
Species: Rattus norvegicus
Database: Enrichr library DrugMatrix
Set type: genes differentially expressed in rat or human cells and tissues after a compound
Resource: https://ntp.niehs.nih.gov/drugmatrix/

Up-regulated or higher (299):
Larp4b, Mgat3, Abcc4, Gtf2h5, Npc2, Itpa, Trappc13, Rps10, Son, Tgif1, Ostf1, Ube2b, Psmb7, Trappc6a, Ghdc, Pld2, Ephx1, Zfp36l1, Rnf128, Ankra2, Ppp4r3a, Rps19, Tmlhe, Kgd4, Uhrf2,
Popdc2, Gnmt, Slc3a1, Scn4a, Rps11, Rraga, Selenof, Gsta2, Hsd11b2, Apcs, Pnpla2, Cdc50a, Mrps5, UGT1A6, Immt, Tarbp2, Rps3a, Tmem256, Vdac2, Krt7, Hspa5, Laptm4b, Psmd5, Rps17, Gpx3,
Inhbe, Hspa8, Sfr1, Farsb, Dapk1, Tmem205, Serf2, Hnrnpk, Grpel1, Rps8, Tmem50b, Sypl1, Pmp22, Sag, Slc22a7, Esd, Timm10, Banf1, Smad5, Vwf, Pck2, Serp1, Sctr, Gclm, S100a16, Ccdc126,
Mpnd, C10h5orf15, Stt3b, Fdft1, Cubn, Clns1a, Dnpep, Septin4, Gadd45a, Cryab, Decr1, Fah, Capn15, Tnfsf13, Naxd, Pck1, Ankrd10, Lyplal1, Rbbp6, Mif, Sephs2, C5h1orf210, Sft2d1, Glod5, Rbm3,
Txnip, Tjp1, Lypla2, Cbr4, Gnpnat1, Pabir1, Sparcl1, Gng13, Rpl10, Nlgn2, Bzw2, Akr7a3, Rps20, Tacr1, Ca2, Tspan3, Mphosph8, Ctsf, Nupr1, Hip1, Ptcd3, Rab5if, Upb1, Amacr, Clta,
Fkbp11, Ubl3, Cdc42, Cdr2, Hmox1, Phb2, Ldha, Adora3, Tspan12, Sptlc1, Gstp1, Katnbl1, Lrp2, Lage3, Dnajb9, Lhpp, RGD1563521, Srd5a1, RGD1561181, Churc1, Srxn1, Msl2, Zfyve21, Atp1b1, Nqo1,
Use1, Vps51, Rps5, Ipo7, Ugp2, Hacl1, Tle2, Ankrd13c, Crot, Med1, Tmed4, Cd63, P4hb, Wls, Kcnk1, Atraid, Ciao2b, Rpl23, Dnaja2, Rack1, Rpl39, Sdf2l1, Cldn7, Bpgm, Irak2,
Cyp26b1, Secisbp2l, Adamtsl4, Epcam, Creld2, Paqr6, Myh9, Smim14, Zfand6, Cops4, Akr1c14, Bud31, Acaa2, Tmem252, Tmed9, Rad23b, Anxa1, Slc25a25, Dusp2, Plpp5, Pdia4, Plpbp, Ndufs7, Trappc5, Entpd4,
Slc40a1, Ppp2ca, Bdh2, Tubb4b, Nptxr, Prkci, Glyatl2, LOC494529, Itprid2, Itm2c, Impact, Cdkn1c, Gstm1, Sts, Cdk11bl1, Acta2, Msl1, Tns1, Psma6, Ssr2, Nfe2l2, Fam111a, Marchf6, Psme3ip1, F3,
Perp, Csrp1, Rnf7, Gstt3, Cib1, Parl, Magt1, Serpina10, Tpt1, Sub1, Pfdn5, Polg2, Psmc5, Ezr, Adh1c, Nob1, Faap24, Vegfa, Rbis, Slc17a5, Ctsh, Psma1, Clk4, Arpin, Gldc,
Asxl1, Ephx2, Tmbim6, Manf, Acsl4, Papss1, Tmed2, Spp1, Sostdc1, Mrps7, Anxa5, Slc38a3, Acp5, Areg, Kdelr1, Ibsp, Slc34a2, Slc49a4, Ldhal1, Snrpel1, HIAT1, Manba, C1qbp, Tspan8, Adamts1,
Wbp2, Psmd3, Ddit4l, Btbd2, Vmp1, Tnfrsf12a, Ppp1cb, Atp6v1f, Imp3, Ndufb11, Selenbp1, Fgl2, Rpl10a, Plpp3, Nae1, Kcna2, Ctsl, Ldhd, Slc7a12, Dcn, Txn1, Usp2, Lamtor2

Down-regulated or lower (301):
Smpd1, Ccn2, HIST1H4B, Uqcrc2, Psph, Haao, Ddc, Sdhd, Nudt16l1, Canx, Pccb, Cpeb4, Acsl3, Mgat4b, Pyroxd2, Fn3k, Acat1, Aspa, Ncbp1, Cx3cl1, Atp5po, Guk1, Snx5, Ap2m1, Plau,
Gk, Dpys, Cmbl, Fbln5, Cxcl12, Fh, Calb1, Furin, Slc22a2, LOC690109, Dpp7, Inmt, Zfp354a, Casr, Sparc, Rnls, Gucy1b2, Sdhb, Acads, Park7, Selenop, Samm50, Eif4g2, Rab29, Picalm,
H1f0, Lyz2, Fahd1, Aldh6a1, Abhd14b, Gnb1, Cisd3, Hnmt, Cotl1, Grhpr, Psat1, Septin9, Lactb2, Ctdsp1, Hadh, Ndrg1, Ybx1, LOC302085, Agxt2, Calml4, Rhcg, RT1-Da, Slc25a30, Tgm2, Wsb2,
Rab17, Mesd, Anpep, Ehd1, Bach1, Ccni, Pgk1, Sult1c2a, Defb1, Bmal1, Gclc, Amfr, Slc16a1, Scoc, Htra1, Dram2, Acadvl, Bckdk, Tsen15, Prdx2, Ggh, Igsf11, Mpp1, Bsg, Cd74,
Ndufb7, Pgap6, Nr1h3, Tsc22d1, Rdh16, Atp5f1d, Pts, Snx6, Cmtr1, Fmo3, Sert1, Pcolce, Msrb1, Eci3, Lrpap1, Slc39a8, Espn, Ldhb, Lamtor1, Fuom, Acsm2, Prdx1, Akr1a1, Sgta, Atp6v1c1,
Slc38a2, Tceal9, Bkgd, Dpp4, Cyb5a, Crat, Stat3, Slc25a3, Snx3, Cln6, Acy1, Pth2r, Mrfap1, Pttg1ip, Rbm8a, Fth1, Anapc5, Glul, Dusp7, Dio1, Igfbp5, Kifc1, Dgkg, Acox1, Prxl2b,
Hbs1l, Dao, Ppfia4, Pgam1, Uap1l1, Dars1, Sesn1, Nudt4, Nit1, Top1, Rin2, Lad1, Ndufb8, Atp5mc3, Tollip, Coa5, Copz1, Echdc2, Mrpl16, Elovl1, Ndufa5, Mgst1, Swi5, Tcea3, Acadl,
Ppp1r1b, Cisd1, Hpgd, Gprc5c, Cycs, Fmo1, Rnf10, Gdi2, Eef1b2, Cndp1, Pnp, Coprs, Clpx, Pdcd7, Slco1a1, Mrps25, Echs1, Auh, Gpr21, Mpc1, Spp2, Bckdhb, Nnt, Ndufa3, Sod1,
Fxyd2, Hpcal1, Folr1, Ethe1, Psmb3, Apoe, Cd302, Gabarap, Atp5f1a, Mdh1, Cryz, Gbe1, Prlr, Cfl1, Snw1, Atp5mc1, Acyp1, Prelid1, Eps8l2, Col4a1, Cela1, Puf60, Lgals3bp, Atp6v1a, Plac8,
Sec11a, Sat2, Id2, Tff3, Slc22a1, Bex3, Prph, Slco1a8, Slc27a2, Rpl6, Srsf5, Sumo3, Sptbn1, Fbxw5, Kank1, Calm3, PTHR1, Nlrp6, Slc29a3, Thnsl2, Oplah, Crtap, Nat8f3, Rhoc, Ren,
Col6a3, Khk, Hao2, Prodh2, Gc, Comt, Gamt, Eif4e2, Slc22a5, Enpep, Abhd17c, C13h1orf115, Fbp1, Aadat, Atp5f1c, Slc45a3, Scnm1, Slc25a4, Gsta3, Nrep, LOC100910973, Stmp1, Ndufaf8, Tm9sf2, Gatm,
Pbld1, Pkig, Igfbp3, Mcee, Slc19a1, LOC685548, Ndufv2, Aspg, Egf, Stmn1, Ppp1cc, Cstb, Slc37a4, Atp5pb, Tpcn1, Gal, Uqcrh, Anp32a, Pah, Scp2, Bri3, Cyp2e1, Gfm1, Mbd3, Sephs1,
Psme2
